Gene set: Pasireotide (acetate)_NCI-H2030
Species: Homo sapiens
Database: Harmonizome dataset Tahoe Therapeutics Tahoe 100M Perturbation Atlas
Description: Pasireotide (acetate) perturbation in NCI-H2030 cell line (Tahoe Therapeutics)
Set type: drug perturbation
Association: gene-drug perturbation associations by differential expression of gene following drug perturbation
Measurement: gene expression by RNA-seq

Increased expression (100):
MT2A, AKAP12, GAPDH, PITPNC1, IGFBP3, FTH1, PYGL, ELL2, STC1, P4HB, UBASH3B, ERO1A, EGFR, SAMD4A, EGR1, NFAT5, CMIP, ERRFI1, KTN1, HERC4, ITGA2, GOLGA4, MCL1, RPS6, OSMR,
DOCK5, VCL, SMOC1, ASH1L, EEF1A1, RICTOR, TAF15, PCNX4, AGAP1, BCAR3, HIVEP2, ARIH1, PDLIM5, TBC1D8, KYNU, ZSWIM6, WAC, S100A10, KIF5B, SNX14, MTHFD1L, TRIP11, GPRC5A, GBE1, NUMB,
FBXO11, LRRFIP1, GOLGB1, DHRSX, MT1X, IGF2, DYNC1H1, FLNB, MACF1, CFLAR, LGALS1, CLIP1, NDRG1, BRD2, KAT6B, AHNAK, MKI67, RPL35A, GLG1, ZC3H11A, MAP4K4, NEDD4, ITCH, SOS2, LAMC2,
EHBP1, BICD1, LRCH3, CDK13, ANKRD11, SERPINE2, STAT3, LDHA, STK17A, TOP1, CDCP1, RABGEF1, CFDP1, SRGAP1, NIPBL, HLA-A, IQGAP1, NCEH1, SH3KBP1, PHLDB2, MYH9, RBM39, TERF2IP, NR3C1, PRKCA

Decreased expression (100):
- GRAMD1B (GRAM domain containing 1B)
- PM20D1 (peptidase M20 domain containing 1)
- HSP90AA1 (heat shock protein 90 alpha family class A member 1)
- TXNRD1 (thioredoxin reductase 1)
- FTL (ferritin light chain)
- ROBO2 (roundabout guidance receptor 2)
- PTMA (prothymosin alpha)
- EEF2 (eukaryotic translation elongation factor 2)
- HSP90AB1 (heat shock protein 90 alpha family class B member 1)
- PABPC1 (poly(A) binding protein cytoplasmic 1)
- RPL23 (ribosomal protein L23)
- RPS27A (ribosomal protein S27a)
- PDE4D (phosphodiesterase 4D)
- FGB (fibrinogen beta chain)
- NPM1 (nucleophosmin 1)
- TFPI2 (tissue factor pathway inhibitor 2)
- UBC (ubiquitin C)
- PRKDC (protein kinase, DNA-activated, catalytic subunit)
- HNRNPA2B1 (heterogeneous nuclear ribonucleoprotein A2/B1)
- HNRNPH1 (heterogeneous nuclear ribonucleoprotein H1)
- PCBP2 (poly(rC) binding protein 2)
- USP3 (ubiquitin specific peptidase 3)
- NQO1 (NAD(P)H quinone dehydrogenase 1)
- NAMPT (nicotinamide phosphoribosyltransferase)
- PRR16 (proline rich 16)
- NEGR1 (neuronal growth regulator 1)
- CYP24A1 (cytochrome P450 family 24 subfamily A member 1)
- POTEF (POTE ankyrin domain family member F)
- ADGRG6 (adhesion G protein-coupled receptor G6)
- PTP4A1 (protein tyrosine phosphatase 4A1)
- NAP1L1 (nucleosome assembly protein 1 like 1)
- MLLT10 (MLLT10 histone lysine methyltransferase DOT1L cofactor)
- BABAM2 (BRISC and BRCA1 A complex member 2)
- ACTG1 (actin gamma 1)
- CTNNB1 (catenin beta 1)
- EIF4A1 (eukaryotic translation initiation factor 4A1)
- RERE (arginine-glutamic acid dipeptide repeats)
- FAM107B (family with sequence similarity 107 member B)
- ANKRD28 (ankyrin repeat domain 28)
- ARL6IP1 (ARL6 interacting reticulophagy regulator 1)
- RTN4 (reticulon 4)
- SFPQ (splicing factor proline and glutamine rich)
- KDM3A (lysine demethylase 3A)
- SEMA3A (semaphorin 3A)
- RPS12 (ribosomal protein S12)
- ECT2 (epithelial cell transforming 2)
- FGG (fibrinogen gamma chain)
- RPS3 (ribosomal protein S3)
- THBS1 (thrombospondin 1)
- AHR (aryl hydrocarbon receptor)
- PDIA6 (protein disulfide isomerase family A member 6)
- TUBA1B (tubulin alpha 1b)
- WWOX (WW domain containing oxidoreductase)
- SLC7A11 (solute carrier family 7 member 11)
- EFNA5 (ephrin A5)
- TAF1D (TATA-box binding protein associated factor, RNA polymerase I subunit D)
- EIF4A3 (eukaryotic translation initiation factor 4A3)
- DYRK1A (dual specificity tyrosine phosphorylation regulated kinase 1A)
- BICC1 (BicC family RNA binding protein 1)
- FAM168A (family with sequence similarity 168 member A)
- BIRC3 (baculoviral IAP repeat containing 3)
- RAD51B (RAD51 paralog B)
- OSBPL9 (oxysterol binding protein like 9)
- TUBB (tubulin beta class I)
- VSIG2 (V-set and immunoglobulin domain containing 2)
- LANCL1 (LanC like glutathione S-transferase 1)
- FLNA (filamin A)
- PDE8A (phosphodiesterase 8A)
- LRPPRC (leucine rich pentatricopeptide repeat containing)
- SRSF1 (serine and arginine rich splicing factor 1)
- WDR43 (WD repeat domain 43)
- MORF4L1 (mortality factor 4 like 1)
- SQSTM1 (sequestosome 1)
- SLC35F3 (solute carrier family 35 member F3)
- UPP1 (uridine phosphorylase 1)
- HNRNPD (heterogeneous nuclear ribonucleoprotein D)
- YBX3 (Y-box binding protein 3)
- DNAJC5 (DnaJ heat shock protein family (Hsp40) member C5)
- TAGLN2 (transgelin 2)
- GCNT2 (glucosaminyl (N-acetyl) transferase 2 (I blood group))
- YBX1 (Y-box binding protein 1)
- CNOT6L (CCR4-NOT transcription complex subunit 6 like)
- CHN1 (chimerin 1)
- CCL2 (C-C motif chemokine ligand 2)
- HMGB1 (high mobility group box 1)
- AREG (amphiregulin)
- ENO1 (enolase 1)
- SF3B2 (splicing factor 3b subunit 2)
- EXOC4 (exocyst complex component 4)
- DCLK2 (doublecortin like kinase 2)
- KCNQ5 (potassium voltage-gated channel subfamily Q member 5)
- FSTL5 (follistatin like 5)
- NFKBIA (NFKB inhibitor alpha)
- TRAPPC9 (trafficking protein particle complex subunit 9)
- WTAP (WT1 associated protein)
- ARHGAP24 (Rho GTPase activating protein 24)
- RBM25 (RNA binding motif protein 25)
- CXCL2 (C-X-C motif chemokine ligand 2)
- CALR (calreticulin)
- MAML3 (mastermind like transcriptional coactivator 3)
